Organism: Homo sapiens
Source: Harmonizome dataset LINCS L1000 CMAP CRISPR Knockout Consensus Signatures
Set type: gene perturbation
Association: gene-gene associations by differential expression of gene A following perturbation of gene B
Measurement: gene expression by L1000 assay

Increased expression (250):
TGFBI, TGM2, KRT18, PEG10, GPNMB, TNS3, GNAS, MAOA, NAV2, COL6A1, OLFM4, CADM1, LAPTM4B, JCHAIN, CD93, CFB, MMP2, GNA11, COL4A1, REG3A, EXT1, ATP9A, FBLN1, ADGRG6, RARRES2,
COL4A5, CTSH, PRAME, SVIL, BST2, RIN2, IFI16, PON2, NIBAN1, A2M, NBL1, RERE, RNF167, CROCCP2, SHTN1, IGFBP1, DST, IL7R, NXN, PLA1A, FOXF2, AGRN, RRBP1, LBH, NMU,
REG1A, LSM5, S100A10, RPS4Y1, FOXF1, ITGAV, CST3, AQP3, CTSB, VWF, HSPB1, LIMCH1, PLEKHA5, PAFAH1B1, LYPD1, L1CAM, CERK, ARNT2, OS9, ITGA3, ALOX5, SOAT1, INPP5A, ZNF217, LAMB1,
PGGHG, TM9SF3, TNFRSF21, RRAGA, CHIC2, NVL, CD40, CDK5RAP3, H2BC12, GPX3, REC8, MMP7, TAX1BP3, TNFSF10, PRKCA, CSRP1, SCUBE2, MICAL2, FIS1, GNG11, PLXNB2, RNPS1, MPPED2, PALLD, AKR1B10,
COCH, ARG2, XIC, TPM1, COL6A2, CS, CAMK2N1, DMBT1, NOTCH2, CAV1, C1QA, GNPTAB, SST, SLC7A8, NID1, PFN2, S100A2, TDO2, CALD1, CSF1R, CHST1, SERPINA7, ACSL3, CXCL10, ZFP36L1,
ST3GAL5, OSBPL10, PLAAT4, C4BPA, STAB1, S100A11, TAPBP, MDK, SPON2, COPS7A, LAMP3, PLA2G2A, LOXL2, LITAF, ENO2, CD9, DEGS1, LGALS3BP, RAB38, NFKBIE, ABCC10, PARP12, APOC2, SFXN3, MAN1C1,
TYMP, CYP4B1, C1R, DROSHA, DEFB1, CNPY3, COL4A2, GPRC5B, ASPN, SSX1, PMM2, CTSK, AXL, FCER1G, MLF2, PLXNA1, ACP3, IL32, ZMIZ2, ADCY1, SMARCC2, SERPINF1, KRT8, GSDME, SIDT2,
AEBP1, PLK2, UCP2, PLEKHM1, CRP, PIK3CD, MBNL2, TRIB2, SOCS1, LAMP2, APOB, TLE1, METTL17, AKR1B1, COL18A1, ERBB2, CEP70, WWC3, DAAM2, SLC29A1, CASD1, RUBCN, MEIS2, GCLC, KMO,
DEPP1, REPIN1, DGS2, LGALS13, ARHGAP29, APOL1, CHKB, CASP1, ASAP2, ZHX2, PFN1, CCNL2, CD4, MOCOS, PBXIP1, KHNYN, COL7A1, NLRP2, CYP3A4, CAV2, RAB13, AP1G2, ACP5, SHROOM2, EPB41L4B,
EVC, MFAP4, VTCN1, HSPA1A, PICALM, HNRNPH2, PKD1P1, JUND, H2BC5, ADSL, LPAR6, ASS1, FAM13A, PMEL, NPC2, C9, TM4SF1, DENND2B, PDLIM4, TBCD, GABRE, ESYT1, ADAM9, SETDB1, NBPF10

Decreased expression (250):
S100P, CXCL12, MAP7, CEACAM5, CA2, SCGB2A2, HOPX, LTF, SCGB2A1, HBD, TNFAIP6, SCGB1D2, HOXC6, AREG, S100A9, TCTA, TFF3, TFF1, SERPINB5, MFAP5, NT5E, MYBPC1, PITX1, SELENOP, TNNT1,
MYB, RCAN1, GAS1, CXCL3, DSG3, KCNE4, FABP7, CEACAM6, CHAC1, GUCY2C, METRN, TSPAN5, SNCA, BEX1, B3GNT2, PROM1, RAB25, PLPP3, S100A7, PHLDA1, TIMM17B, TIMM9, WDR7, SYT1, ID4,
SERPINB1, RNASE2, EGR3, KLF2, ELANE, IGLL1, SMAGP, NEBL, SLN, SLC1A1, SSBP2, SATB2, BBOX1, ACTA1, PCNA, JMJD6, PCOLCE2, DKK1, HS3ST1, HEPH, HAS2, RHCG, NTRK2, PI3, MUC5B,
ITM2A, SPRR3, FABP5, MB, MALL, TPM4, E2F2, PTPRN2, IL17RB, SERPINB2, S100A14, CST1, HILPDA, CDH11, GABRP, CRISP3, AZGP1, PEG3, EREG, ARID4A, CFD, CLC, CSTA, NID2, DLK1,
CCND1, PELI1, TENT5A, TCN1, CALB1, HSPA13, NPRL2, PADI2, EAF2, SRPX2, IFRD2, PSAT1, CA12, CD200, COL10A1, CGRRF1, BLVRB, DDX11, SOX9, EGR2, MAP3K8, CHSY1, PER2, MBD2, SPINK5,
RWDD1, NOL3, PMP2, TESC, BPI, NR1D2, DHRS9, ACOX2, ADAMTS5, SLC27A2, EIF5, DIRAS3, GINS2, LAT2, VSNL1, KLK6, MAN1A1, SELENOT, MBOAT2, AKR1C3, NME4, OSBPL1A, PITX3, ADI1, IL20RA,
ID2, ELOC, POLR2I, ACOT13, EMX2, PTGER3, ILK, GATM, GBE1, OAT, TIMP3, ABCD3, PKP2, IDH2, FERMT1, IER3IP1, HS2ST1, KHDRBS3, SLC1A5, RAB4A, TGM3, CHMP2B, GMDS, TXNL1, TPBG,
CEACAM1, IGFBP6, ASPA, GABPB1, DARS1, CLIC3, MYL1, CLEC11A, NDUFA7, TXNL4A, MYL2, PRTN3, CLDN10, PGAM1, CSNK1A1, GDF15, SPRY2, CEMIP, TNNI1, KRT15, USH1C, SPRR1A, XYLT1, PIGP, PDZK1,
PLIN3, RIDA, ACYP1, H2AC25, TNNC1, SLC39A8, CNIH1, AGR2, POU4F1, LCP1, ANGPT1, CRCT1, ANXA6, BAX, PNO1, E2F5, CEACAM8, BTK, ECM2, PRKD3, SH3YL1, MAPT, CRYAB, ABCG2, FBN1,
AKAP8, ASCL1, RBBP8, NDUFS7, CALB2, NTS, ATP5MC1, MYH2, H2AZ1, UBE2G2, DCN, SPRR1B, FABP4, HSPB7, TMPRSS11E, MAFF, BAALC, SPINK2, ZW10, MSX1, RBBP4, CLCA4, RPRD1A, NQO2, CSGALNACT2

Set: NTSR2
neurotensin receptor 2. The protein encoded by this gene belongs to the G protein-coupled receptor family that activate a phosphatidylinositol-calcium second messenger system. Binding and pharmacological studies demonstrate that this receptor binds neurotensin as well as several other ligands already described for neurotensin NT1 receptor. However, unlike NT1 receptor, this gene recognizes, with high affinity, levocabastine, a histamine H1 receptor antagonist previously shown to compete with neurotensin for low-affinity binding sites in brain. These activities suggest that this receptor may be of physiological importance and that a natural agonist for the receptor may exist. [provided by RefSeq, Jul 2008] (NCBI Entrez Gene Database, 23620)
Link: https://ncbi.nlm.nih.gov/gene/23620
